Gene set: ILK knockdown 96h HT29
Species: Homo sapiens
Database: Enrichr library L1000 Kinase and GPCR Perturbations
Set type: genes differentially expressed after knockdown, knockout, mutation or overexpression of the named gene
Resource: https://clue.io/

Up-regulated or higher (300):
HRH2, TLE6, TTC12, PRO2012, DTNB, ACADSB, UCN, EFNA4, OBP2A, MVB12B, EPHA5, MKRN3, TRBV10-2, STK25, FRMD4B, CD209, ING2, ARFGEF2, FAM3A, SLC4A10, MON1B, SARDH, NPHP4, PFKFB2, RECK,
MYH15, FBXL15, TEX12, ANKMY1, OAZ3, SIL1, CD3G, ERC2-IT1, ABCB9, AGA, CSF2, OR7C2, KDM8, USP22, BTRC, RPL6, LPAR2, RPN1, RECQL5, LARGE1, CFAP410, LYRM9, LOC400084, DLGAP2, TMC7,
AKIRIN2-AS1, CABP1, TAAR2, ANAPC13, CNDP2, KRT36, MAG, TMEM115, E2F2, UST, FSCN2, SORBS3, SPN, EXOG, SLC6A2, CHMP6, ADGRE5, CIRSR, KLHL35, PSG1, CCDC82, WNT8B, HDLBP, FBXW4, TAS2R13,
MYBBP1A, LPAR4, ORAI3, SLC25A30, AARS1, RPL37, OR10H2, TTC39A, ZNF764, ACTMAP, LINC00472, EDEM1, ADRB1, DYRK3, LARP7, H1-6, GPATCH4, HESX1, TK2, SMNDC1, INO80B, MYL5, SLC48A1, NENF, DHDDS,
ALKBH4, CDHR2, PMVK, SYF2, LHPP, MMP27, GTPBP10, GHSR, WRNIP1, IL25, H2AC15, VGLL3, F10, NPHP1, PKNOX2, SLC24A1, S100A1, USH2A, SMG5, PPEF2, HS3ST3B1, APOL2, RDH16, PROS1, TRAPPC6A,
GGTLC2, KLHL21, SULT4A1, NUBP2, RAP1GAP, MARCHF8, RPS2, TSR3, KEL, MUC6, PIGC, KCNC2, PRMT8, PODXL2, MUC3A, TM9SF3, ANKS1B, LOC100130331, IQCH, SEMA4F, LRRC37BP1, ZNF518A, ZNF205-AS1, GNAI1, RPS20,
EDA, ZNF76, COQ7, CFAP70, TM9SF2, TFPT, ZNF384, GCKR, GPATCH3, CHRNA6, NAGLU, TMPRSS15, MAN1A2, RAB11FIP2, PHLDA3, DPYSL4, CNTNAP3B, PVT1, OR11A1, ZFP64, ELK4, RPL11, LMAN2, GRIK2, MAGEL2,
SLIT1, NBR2, TBKBP1, PTH, PDX1, PPCS, LTB4R, METTL13, HUNK, MAP1A, BRME1, ARAP1, GOLGB1, AP4E1, INTS5, LCOR, PRX, SYNGR1, NUDT9, RAB26, SLC25A16, RAD21L1, PHF14, TLL2, ARL15,
IDUA, CPVL, SNX15, CPLX2, GNL3, ATAT1, KDM4A, CCDC22, NDUFV1, TRIM31, THAP9, PKIG, ULK4, SEMA4G, TCL6, ADCK2, IP6K1, TRPM2, ATXN2L, HMX1, SPAM1, PSG2, CA5B, HEMK1, QPCTL,
ABCC9, RGS7, MTIF2, AGO4, HPS1, INPP5K, PSG3, HR, DNAJC28, AAK1, CYP19A1, TDRKH, LRP10, EFNB1, SHARPIN, DRICH1, INF2, MCF2, LAMTOR2, MMP24, DPF1, C2orf72, SEMA3D, KCNA3, AKAP6,
LOC257152, SMAD6, N4BP2L1, KCNJ6, GPX5, TPPP, FLJ13224, NT5M, CNTN5, CCDC144A, TMEM94, ARHGDIG, MYO7A, RETREG2, SLC38A10, PILRA, POLD4, IFNA6, TAAR3P, NKX2-5, CRYGD, HOXD9, DNM1, ABCA2, MTHFD2,
OSGIN2, MIP, SAYSD1, RBP3, KCNK15, TF, ZNF236, INKA2, PPY2P, PHF3, MAGEB3, ANGEL1, ANKRD26, BCO1, EPO, GUCY1B2, UFC1, MROH9, SHPK, GCM1, C1QL1, SPEF1, GRN, PIGQ, TEX264

Down-regulated or lower (300):
EHMT1, MADD, CTRL, CDK13, DHX34, VPS13D, SLC5A6, CSTF2, RXRB, RPL23A, SCAND2P, GRK4, RPS10, PSMD13, IPO7, EIF5, SETD4, CHAF1A, AOC2, BICRA, MYT1, HOXA4, P2RX2, GPD2, LMTK2,
ILK, EEF1G, PRKAA2, HCG4B, RRM1, EEF1A1, SMPD1, PTPRJ, CSNK1G1, HERC3, PSPN, ACTR3B, SRSF10, PCDHB11, RBBP9, PTPN12, IL33R, PAX1, MSI1, GPC1, DYRK1A, CYP2A7P1, FLOT1, CAMK2B, TSG101,
HMGB1, CDK5RAP1, CASR, AKIP1, TRAFD1, KRT37, TCP10L3, KRTAP1-3, DENND2B, VCL, RRN3P1, BMP8A, RAD51, BUB1, HOXA6, PIWIL2, CROCCP3, CRYBA4, KMT2A, CCDC30, PSMA1, MFAP3, ADAM19, SYNCRIP, ARHGAP28,
RPA1, GRM8, HEXA-AS1, HOMER2, COA7, TAS2R14, TRAIP, HJURP, NCAPG2, NOSIP, RPS29, OTUD7B, RNGTT, PTPN21, MIER2, MIS18A, TEX28, PRKAG2, SBF1, APBA3, ATP6V0A2, PLA2G2E, PCDHA2, FGF16, TRIM3,
H4C6, OXT, EIF4G2, EZH2, PWP1, RPL27, UBE2D2, CBL, TRMT9B, LINC01558, DEPDC1, CHRND, HAT1, RIC8A, CELF1, GPR45, OPN1SW, TOP3A, ZSCAN32, BIRC5, GPR173, ZNF143, EPHA1, RPS6KA6, NPY4R,
KCNAB3, MGAT5, DONSON, PCDHB12, TESPA1, SIRT6, LOC57399, SLC12A4, APAF1, GTF2A1, UNC45A, CORT, COPS6, RPS15A, GPR32, PEX1, NOL10, C6orf15, CAMSAP1, HTR6, SUMO4, ID2B, TNNI3K, MSH6, PKNOX1,
CYCS, PNLIP, STIM1, NDUFAF7, DPF3, KIR2DL4, TRPC3, NFRKB, ANTXR1, TEC, CRYGA, FCAR, POLR3F, AURKA, CDC45, PRAMEF12, ERCC4, RPL9, RHOG, TRIM21, UCP3, UEVLD, HARS1, RPS23, COX10,
GART, OIP5, KIF2C, PARVA, HOXB8, RPS2P45, YY2, SLC66A3, MAT2A, COL19A1, PSMC3IP, FOXC2, PCDHB13, SDHB, MAU2, AMELY, TEX13A, CEP104, DGKE, KRTAP5-9, OLAH, KRT84, AFG2B, RPIA, NEMP1,
POPDC2, RPL41, SMC4, ZNF124, ARMCX4, EXOSC2, PDLIM7, SLC8A1, E2F1, INSL6, RPL39, MAPK4, PHF2, ATP11A, ITGA2B, ANKRD40, GAPDH, GPR135, UBE3C, LOC100287483, RPS18, MRPL17, KIR2DL1, PIK3C2A, ATP1B3,
AVPR1A, STIP1, CACNG5, ZBTB44, RPS13, ADAM22, ANGPT4, ELMO2, BCAP29, INS, UPK2, PHTF2, ETV3, NCAPG, PCDHGA8, CCDC28B, FANCA, CST8, HDAC2, MARK2, PCDHGC3, LILRP2, PIK3R5, XRCC6, NDUFS3,
MPL, CCNB2, HSPA8, NAP1L4, LOC100506571, KIR2DS5, CDC25C, CEACAM3, PML, DSCC1, NCR2, FSCN3, ZNF132, MYO9B, EMC8, PRAMEF11, AP4S1, RPLP0, SPATA6L, DGCR11, FXYD7, ABCF2, HOXA5, DNM1L, UBE2C,
EIF3F, MKRN7P, TRIO, ZCCHC4, LILRA5, ZP2, IGHA1, CALD1, PKDREJ, KCNJ14, NUP98, FAM224A, LBR, LOC100507164, NUP93, TUBA3C, PSMC1, GTSE1, GLRX3, SMG7, EEF1AKMT2, TUB, ZC3H7B, CARS1, CDC14A
